Organism: Homo sapiens
Source: Enrichr library LINCS L1000 Chem Pert
Set type: genes differentially expressed after treatment with a drug or compound
Resource: https://clue.io/

Up-regulated or higher (63):
ADAM28, ALDH3A2, APOE, ARL6IP1, ASAH1, ASAP2, ATP2B1, ATP5ME, ATXN2L, B4GALT1, B4GALT4, BHLHE40, CACYBP, CD4, CHRNA5, CLDN7, CLEC4M, CNOT4, CTNNAL1, DCAF11, DDB2, DLEC1, DYRK1B, EDA, EFCAB11,
ELOVL6, F7, FAM131B, FXYD6, GARRE1, GNL3L, GPC4, HEXA-AS1, IGSF3, IL22RA1, JPT2, NR0B2, NR1H2, NRXN2, PGAM1, POLR1HASP, PPIA, PTGES, RTN3, SUGCT, TRAPPC3, ZNF783, ZNF787, ZNF79, ZNF839,
ZNF93, ZNHIT1, ZNHIT2, ZNHIT3, ZNHIT6, ZNRF4, ZP2, ZPBP, ZRSR2, ZSCAN12, ZSCAN16, ZYX, ZZEF1

Down-regulated or lower (35):
- ACSL1 (acyl-CoA synthetase long chain family member 1)
- AGER (advanced glycosylation end-product specific receptor)
- ANO1 (anoctamin 1)
- ANO2 (anoctamin 2)
- APMAP (adipocyte plasma membrane associated protein)
- ARID3B (AT-rich interaction domain 3B)
- ASGR2 (asialoglycoprotein receptor 2)
- C1QA (complement C1q A chain)
- C1QB (complement C1q B chain)
- CACNB1 (calcium voltage-gated channel auxiliary subunit beta 1)
- COL10A1 (collagen type X alpha 1 chain)
- COMT (catechol-O-methyltransferase)
- CTNND1 (catenin delta 1)
- CUL9 (cullin 9)
- DHRS12 (dehydrogenase/reductase 12)
- EPS8 (EGFR pathway substrate 8, signaling adaptor)
- GAL (galanin and GMAP prepropeptide)
- GCAT (glycine C-acetyltransferase)
- GYG2 (glycogenin 2)
- IDH2 (isocitrate dehydrogenase (NADP(+)) 2)
- IL17RC (interleukin 17 receptor C)
- ITGB3 (integrin subunit beta 3)
- LMX1B (LIM homeobox transcription factor 1 beta)
- NPBWR2 (neuropeptides B and W receptor 2)
- NQO2 (N-ribosyldihydronicotinamide:quinone dehydrogenase 2)
- NR2F6 (nuclear receptor subfamily 2 group F member 6)
- NR3C2 (nuclear receptor subfamily 3 group C member 2)
- PLXDC1 (plexin domain containing 1)
- PMP22 (peripheral myelin protein 22)
- PMPCA (peptidase, mitochondrial processing subunit alpha)
- PNLIPRP2 (pancreatic lipase related protein 2 (gene/pseudogene))
- PPP2R5A (protein phosphatase 2 regulatory subunit B'alpha)
- RAP2A (RAP2A, member of RAS oncogene family)
- TADA3 (transcriptional adaptor 3)
- ZNF10 (zinc finger protein 10)

Set: CPC007 A375 24H-ag14361-10.0
